K562 RESMINOSTAT 10UM 24H
Homo sapiens, Enrichr library Sciplex Drug Perturbation Signatures 2025

Set type: genes differentially expressed after treatment with a drug or compound
Resource: https://jaspar.elixir.no/

Up-regulated or higher (499):
INTS6, GCLC, SERPINE1, HYCC2, TANGO2, FBXW7, G3BP2, MMP24OS, ABTB2, MAGI3, FOXO3, TPI1, UNC13B, EGFL7, SLC27A1, CREG1, PPCDC, CTR9, FAM53C, SCAP, RAP1GDS1, ZBTB11, CTNNA1, CLTCL1, MYLIP,
CARMIL1, CLU, CNNM2, SORBS1, ADGRL1, TYW1B, ALS2, SKAP2, TMEM120B, JPT1, HIVEP3, EXT1, KIAA1958, WDFY2, PTPRS, CALR, UBE2H, ATG2A, PBX4, ADNP2, STK24, NOS1AP, SPATA17, ZNF394, SYTL2,
TTC21B, SPAG9, VRK3, CBFA2T2, NQO2, RB1CC1, RPL30, KANTR, SPTAN1, RABGAP1, ITM2C, APAF1, LIMA1, POU2F2, BTBD9, ALDOC, KCNC3, CBR4, MIER1, RAD51B, ZBTB20, GOLM2, AIF1L, SERTAD2, PITPNA,
ILRUN, DNAJC1, RAB11FIP3, ECE1, C2CD3, ITGB1, TRPC1, ZFAND6, TAOK3, HYCC1, RAB3B, FGD6, DNAI4, RASAL2, MPP2, STARD9, SMURF1, HDHD3, TAFA2, BICD1, GLS2, RAP1A, CLOCK, TUBA1A, RPLP1,
IER3, GMDS, APLP2, TNRC6B, CLIP2, HSD17B4, CAMTA1, GPR137C, VMP1, TUFT1, GALM, MEGF9, ATP6V1D, GMCL1, TOM1L2, ZCCHC17, TPST1, PLD3, PIK3C2A, ATP1B3, CPEB4, PCMT1, RUNX1, PLEC, GOLGB1,
DALRD3, NLK, LYST, CD70, SERPINB9, ST6GALNAC3, STXBP4, STYXL1, CAMSAP2, ZYG11B, CDC14A, DIPK1A, FRYL, ULK4, RSRP1, TP63, ITPR2, POLH, HIP1, BCAS3, TUSC3, PBX3, ADAMTS6, HLA-E, ZNF367,
H2BC8, IL6ST, NMT2, KCNN3, DNM3, SWI5, PACSIN2, DNM2, FGGY, ITSN1, CRISPLD2, VDAC2, WWOX, H1-2, WDR47, ACACB, LMNA, PMEL, USP22, RHPN2, TRAPPC9, MFSD11, NEK7, MACO1, MICAL2,
MARCHF8, EZR, SUFU, RAB2A, IFI6, SLC2A3, ACSL3, AHCYL2, NFAT5, SFTPA2, RYBP, CPPED1, FN1, VIM, BSG, NEDD4L, ARID3B, CSPP1, KIAA0586, SRPK2, GMPR, H2AC6, AFG2A, JARID2, AKAP13,
PIP4K2A, COL1A1, FAM184A, LARGE1, POLN, UBE4A, AFMID, MPZL1, TNKS, NOSIP, EBF1, RNF24, INSIG1, RPLP0, RPL32, ITPR1, SIL1, SLC41A2, EPPK1, AMN1, WDR45, OS9, NABP1, MAN1A2, OAZ1,
CADM2, BAIAP2L1, MEIS1, LIPG, LAMP2, USP20, MICAL3, NSMCE2, TXNRD1, COL26A1, CCDC32, CALN1, SND1, TMEM164, TK1, FRMD5, PTPN1, SLC30A8, PDLIM5, RABGAP1L, SSBP3, ABCD3, PMEPA1, ZSWIM6, PTEN,
GM2A, RPS4X, BACH2, CREB3L1, ZKSCAN1, MFGE8, KIF26B, MTMR14, RAD9A, PLIN5, SYP, ERC2, SERINC5, KIF5C, LOC112694756, CTSD, ERO1B, SUCO, BZW2, KIF3A, DOP1A, KATNIP, SESN3, FARP2, AFF1,
SESN2, SSR1, PPFIA1, SRSF10, AP2A1, ACVR2A, PTGES2, UBXN7, MKNK1, PRKN, ELL2, SMIM14, COTL1, FAM117A, FBXL20, PHF12, FTH1, ACYP2, PKM, RAB5A, SPIRE1, ATP2B4, PPM1B, ERI1, DGKD,
MAPT, ATP6V0A1, RERE, TMEM135, TMEM41B, RPS18, MLF1, KDM5B, DOCK4, DLG1, KIF1B, ZNF627, PHF14, MAP3K14, TMEM50A, STIM1, LMBR1, LRG1, MCU, MAPK8, NUCB2, UBR3, KRT19, FLNA, AGAP1,
HERC4, SLC44A2, TTLL10, ANKRD28, MAP3K3, DHTKD1, TENM1, ATP2B1, DNAH3, TNFRSF10B, RPS3, CAPZB, RFX2, RALGPS1, CTSB, HOMER2, DOCK9, PPP1R21, SSBP2, HERC1, EML6, H2BC5, GIPC1, FLNB, CLHC1,
FBXL2, CLASRP, ARID4A, RPL8, OSBPL6, SRGAP2, ARHGAP9, HSPA1A, ZER1, SLC8B1, ARL15, ARHGAP28, H4C8, MKNK2, CATSPER2, PI4KA, CHORDC1, FUBP3, TTL, CD46, DNM1, CFAP299, NEK1, LUZP1, ELF2,
ARID5B, RYR1, ACSBG1, CYP3A5, CCNYL1, SNAP29, RPL28, MFSD12, ANKS1A, RIOK3, MRTFA, IFT56, MARCHF2, KAZN, PNPLA8, MYCBP2, PROC, H3C4, CCSER2, CCDC88A, UBL4A, CALU, TNIK, MAN1A1, GNG7,
RAPGEF2, TOR1AIP2, CDK19, CD82, MAPKAPK2, NKTR, TASP1, GSN, ACTG1, ANO10, TUBA1C, TMEM65, RC3H1, RPLP2, CYRIA, CAMK1D, ARL8B, ZCCHC7, NES, VCL, SLC26A2, ALAD, EXOC6B, STX5, SQSTM1,
GPATCH2L, HSPG2, PPP3CA, TUT4, CASTOR2, BLCAP, TEX15, ALAS1, ANKRD24, RANBP9, KDM4B, EML4, ABHD3, RALGAPA2, YPEL1, PPM1E, DOP1B, RSU1, FYN, LMTK2, SIPA1L3, NLRP1, COPB2, OSBPL8, TTBK2,
SLC9A1, PLEKHH2, PCBP3, MAPK1, LPCAT3, EXTL3, ARHGAP26, GDF15, PEX3, SLC31A1, HABP4, EVI5, KRT18, GRB2, ALPK3, IL23R, SH3BP5, TAF12, BBS9, STAT3, H2BC15, TXNDC16, AAMDC, ARRDC4, CLEC16A,
VAV1, HSDL2, PLIN3, KLC4, MLEC, WDPCP, GLCCI1, NBEAL1, USP49, ZCCHC24, SLC20A1, SNX29, MICU1, ATP6V0D1, ERC1, CRY1, MAGT1, GATAD2B, SAMTOR, PABPC1, SEPTIN6, ASAP1, ZNF124, EPB41L5

Down-regulated or lower (499):
EIF4G3, ZMYM4, NCKAP1, ANK1, CUL1, CSDE1, HSP90AB1, AGPAT3, ADAMTS3, MOB3B, FNDC3B, SOX6, SOS1, ATAD2B, TRRAP, MCAM, ZNF148, NAP1L1, NR3C1, TBL1X, EIF4G1, DNA2, PPP1R12A, KCTD11, PCSK6,
SPRED2, RNASEH1, PTH2R, CENPF, HSP90AA1, DDX56, CDKAL1, SCFD2, PKN2, AIG1, EIF3A, NMT1, MAML2, RPL7L1, SEMA4B, TFPI, BPTF, CHD7, PHACTR4, KPNB1, GOLPH3, BAZ1B, GOSR1, TIAM2, MTDH,
SATB2, GALNT5, ARID4B, CUX1, MECP2, IGF2BP3, PUS7, RPN2, RHAG, MTIF2, ATAD2, ERBIN, ZC3H4, TPD52L1, LIN9, SAMSN1, HNRNPUL1, TAPBP, PRPF40A, KMT2E, URB1, MARCHF6, NOL4L, SUZ12, KCNQ5,
NUCKS1, MSN, PDE3B, GABRG3, POM121, PUM1, ZEB2, LIMD1, MYO3B, XRCC5, NF1, DOCK11, FDPS, FOXP1, VWDE, CR1L, LYN, CHCHD3, FANCI, P4HA1, PPP4R1, ZNF609, RPRD2, UBE2K, ZC3HAV1,
SET, ZNF292, MRPS18B, PRKCB, ESRRB, COMMD10, BCR, SGMS1, LDLR, EDARADD, CRPPA, FBXO42, MDN1, MAP4K3, ASH1L, ZDHHC14, TBL1XR1, ZNF451, MBOAT7, RAI14, DNMT1, MEIS2, FBXO28, ASH2L, NGLY1,
GAB2, RBM39, FAM20B, MUSK, PRKAR2B, LARS1, ZFR, CDC42BPA, PDSS2, ANP32A, PTBP2, NMU, HBG2, CNOT4, ZRANB3, PPIG, PTPRA, LIMS1, CNST, IDE, YES1, TASOR2, PPP2R5C, NCOR1, TAC4,
CHD9, CENPP, STEAP1B, UBE2E1, ST8SIA6, AGO2, STXBP5, CASS4, GDA, PRRC2C, SUSD1, SMARCC1, NBAS, ZNF518A, MSI2, ENOSF1, RPS6KC1, ENPP3, TRIM27, SRRM2, RIPOR3, SRRM1, KNL1, CREBBP, NPEPPS,
SCAND3, MYDGF, NUP153, USP32, SON, GTF2I, UBAC1, GBE1, TMEM63A, FOXK2, NSD2, PRKDC, FAM13A, WRN, SACK1A, SPG11, ECPAS, TLK1, S100PBP, STAT5A, TGOLN2, SLC25A37, MBNL1, DARS1, BCAT1,
CNKSR3, MTHFD1L, ACTN4, VAPA, YWHAE, TRIM33, ADAMTS14, MTCL2, NIPBL, TRAPPC10, HNRNPR, KANSL1, RSF1, HADHA, FUBP1, CAPZA1, CSNK1A1, KIF2A, ANTXR2, USP24, GSE1, IGF2BP1, SLTM, TTC27, PPIP5K2,
MARCHF7, TPR, CD2AP, LRPPRC, FHIT, OXCT1, PCDH9, BRAF, ZCCHC8, ATP2A2, DHX30, ADGRV1, ARHGAP11B, SENP6, CDR2, PLCL1, TAOK1, VPS13D, WNK1, MYO1D, SMIM44, CDC27, ASPM, MIDEAS, CNOT1,
ANK3, USP47, PDCD11, ANKRD11, APBA2, ZNF207, UBE2L3, CHD4, NUP210, ABCC4, RPS6KA3, SERBP1, PICALM, SIK3, USP3, AP2B1, P2RX1, MAP1B, PSMA1, BAZ1A, AKAP9, TNFAIP8, UBE4B, CCT5, TRAP1,
ST3GAL2, NFATC2IP, DNAJC11, E2F3, DIP2B, HBZ, TMOD1, ESYT2, DHDDS, CCAR1, USP34, PIK3CB, VPS13B, STAG2, SLC39A11, SKA2, CDK13, TRPM7, ACBD3, PHTF2, RNASE3, USP15, SH2B3, MED13, SLC35E2B,
XPO1, PROS1, CEP295, NDUFS1, GAPDH, ANKRD13C, TBC1D5, PA2G4, POLR1B, TIMP1, EXOC4, ADAMTSL4, LRCH3, ZNF106, PPP2R5A, SLMAP, ARHGAP24, SLCO2B1, FGF13, FAM222B, SF3B3, ZFPM2, CNTNAP2, SLC25A21, TTC7B,
RELN, FNBP4, REV3L, FLT1, ATAD5, RBBP4, PLEKHA5, PDIA6, CDCP1, PARD3B, CD44, CBFA2T3, NUP107, MAP3K20, CCDC91, BIRC6, PEX14, PHC3, LRRC8B, SCAF8, HP1BP3, IGF2BP2, PRRC2B, PCM1, ATXN2,
LATS1, NIBAN1, SCAF11, LYRM4, TTC17, PRKCA, RBMX, ARID1A, FAM193A, NUP214, ENO1, FBXL13, TNRC18, INO80, RREB1, TENT2, SPATS2, DDX46, DENND1A, ABL1, FANCD2, OCIAD1, U2SURP, NFATC3, GNAQ,
QKI, NPAT, ANP32B, AK1, MKI67, FAM178B, NCAM2, KIF13A, ANKRD17, ARID2, TET1, LBR, RAB27A, JMJD1C, TCF12, MAP3K5, GNPDA1, TCF25, EPB41, LIN28B, CPED1, CTBP2, THOC2, RABL6, NFE2L2,
SQLE, HMBOX1, SPTBN1, MAP3K4, RORA, CDC45, TTC28, FARS2, SLC38A1, PLEKHM2, BAZ2B, TMC6, UNC13D, WAC, BRIP1, COMT, YARS1, GPC5, TRPC4AP, NRDC, SAFB, ADGRB3, SRSF4, ARHGAP6, RHOH,
LARP1, ARID1B, PTPRC, USP48, TRIM24, WDR43, MARCHF3, SLC7A11, CNOT10, SLC1A5, RLF, MKLN1, GOLGA4, NSD1, CFAP161, CCNY, PTBP3, KDM2A, BTBD7, TSEN2, ARHGAP21, KLHDC10, UBR4, CTSC, TNPO3,
ACSM3, HSPA9, BCL2L1, CELF2, IMMP2L, NFIA, TFDP2, SREBF2, TFR2, RICTOR, FANCA, CHST11, ZMYND8, EIF2S3, ACACA, SFSWAP, CYRIB, PPP1R9B, STAT5B, CDK6, RCSD1, LRP12, IARS1, TIMM17A, DIAPH1,
FAF1, DENND1B, AP1G1, RPL27A, SNX9, ALDH1A2, EPC2, SFPQ, ELOVL6, PACS1, EIF4B, SCMH1, PKP4, SMARCA4, HECTD1, PTPN7, SEC31A, DCHS2, CUL5, HNRNPU, MEF2C, PPP6R2, DOCK8, MBD5
